# Steroid Coactivator-2 Endometrial Stromal GSE121584 1

Organism: Homo sapiens
Source: Enrichr library RNAseq Automatic GEO Signatures Human
Set type: genes differentially expressed between conditions of a GEO RNA-seq study

Up-regulated or higher (250):
AAMDC, ABHD14A-ACY1, AC006011.4, ACADM, ACAP3, ACVR1B, ADI1, ADPGK, AHSA1, AKAP7, ALPK1, AP3M1, AP3S2, API5, ARFIP1, ARMC8, ARPIN-AP3S2, ATOSB, BECN1, BICD2, BLZF1, BTN3A1, BZW2, C1orf122, CALR,
CASP2, CCDC59, CCNK, CDK20, CDRT4, CDS2, CDV3, CFAP298, CHCHD4, CMTM3, COL9A2, COPS8, CTDSPL, CWC25, DARS1, DCAF16, DCUN1D5, DDX31, DENND6A, DENR, DESI2, DHTKD1, DIABLO, DKC1, DNAAF4,
DNAL1, DYNLT1, EAF1, EDC3, EFCAB14, EIF3CL, ELMOD1, EMC1, ENTPD7, EXOSC1, FAM174A, FAM177A1, FAM234B, FKRP, GALNT10, GALNT4, GANAB, GET3, GFM2, GIT1, GON7, GPS2, GTF2B, GUCD1, HARS1,
HDIP1, HES7, HGH1, HILPDA, HSDL1, HSDL2, HSP90B1, HYOU1, IFI30, INPP5F, IPO5P1, ISCA2, JARID2, JOSD1, KAT6A, KCNH1, KIAA1191, KLHDC3, KLHL2, KLHL8, LAMP3, LARS2, LCMT1, LDHB, LIMK1,
LRRC8E, LSM12, LTK, LZIC, MAK16, MAML1, MANF, MARK4, MAZ, MCRS1, MED22, METTL9, MOB1A, MOSMO, MRFAP1, MRGBP, MRPL18, MRPL57, MYD88, NACC2, NADK, NAT10, NCOA2, NDRG4, NEK4,
NEK6, NFS1, NFYC, NGDN, NUBP1, NUDT21, OTUD4, OTUD6B, OTULIN, PABPN1, PACC1, PAF1, PAPOLG, PARP16, PDIA4, PGAP4, PGM3, PLCD3, PLOD2, PMS2P7, PSMA6, PSMF1, PTK2, PUS1, R3HDM1,
RAB28, RAB2B, RAC1, RAP2C, RB1, RBM23, RCHY1, REXO4, RFC1, RIN2, RMDN3, RNF121, RNF2, RP11-359E7.3, RP11-529K1.3, RPAIN, RPF1, RPIA, RRP36, SCAMP2, SDE2, SDF2L1, SEC61A2, SELENON, SERPINE2,
SFT2D2, SFXN1, SFXN2, SFXN5, SGPL1, SH3KBP1, SHLD2, SLC16A1, SLC25A11, SLC25A16, SLC25A44, SLC35D1, SLC39A1, SLC39A14, SLF2, SMAD1, SMAP1, SMARCD2, SMC5, SMCO4, SMN1, SPAG16, SSR3, STAU2, SYPL1,
SZRD1, TAF5, TAX1BP3, TBC1D24, THOC6, THUMPD1, TIMM29, TIMM44, TMCO6, TMED2, TMEM177, TMEM185A, TMEM192, TMEM87A, TMEM94, TOR2A, TRAPPC13, TRAPPC4, TSC22D2, TSEN34, TSLIG3A, TTC9C, TTLL12, TWNK, TXNDC12,
U47924.6, UBE2E3, UBE2G1, UBE2Q1, UCK1, UHMK1, UPF3B, URM1, USP45, VMA22, VPS72, WASF1, WBP1, WDR20, WDR77, WDTC1, XKR8, YRDC, YWHAG, YY1AP1, ZCCHC10, ZCCHC2, ZDHHC16, ZIK1, ZNF682

Down-regulated or lower (250):
GFOD3P, IDS, CRMP1, WASL, HYCC2, PATZ1, SNTB1, VMA21, RRM2B, EIF5A2, KLLN, DIP2C, KCNAB2, ADAM17, EPS8, CBARP, TNFRSF10B, CA5B, FZD1, SLC60A1, AGGF1, MBTPS2, RECK, EDEM1, ABCA9,
BNIP2, ZNF436, TM7SF3, NUBPL, PCYT2, TNFRSF14, CACFD1, NUDT4, WDR26, WASHC4, SLC24A1, IL33, CES2, MICU3, LRFN3, DPY19L2P4, MEX3C, OXR1, DENND1A, RP11-598P20.5, DPY19L2P3, BCL7A, ABCA10, ADAM22, TNFRSF10C,
AC010970.2, BRMS1L, TSC22D1, IRF2BP2, RALGPS2, ATP6V1C1, SLC22A20P, ATG14, RBSN, MAP4K4, TRIM2, ABCA2, KLHL36, CBX6, SH2D3A, NOA1, PTBP2, FAM43A, CNOT6, RIMBP3C, RP4-730K3.3, WHAMM, NRSN1, ARHGEF6, DENND5A,
SLC2A11, SLC9A6, MFAP3, RNF11, AC027682.1, TBC1D14, ACER2, GNAQ, CDK17, SLC12A9, TMEM265, ETNK1, SGK3, MRGPRF, CH25H, DYNAP, HSPA4L, RUNX1T1, COL19A1, CACNA1A, MDM2, PCNX2, RNF168, FAAP20, TENM4,
TXLNB, PRRG1, MAML3, SYT11, H2BC4, PPP1R2, FAS, TM9SF3, GPR85, RP11-552F3.12, MAP3K1, GLS, PLXNB2, BRD3, SLC35E4, SPRY1, MTMR12, CCDC78, ZBTB8B, CCNG1, LRRC37A6P, NPAS3, SNX29, ACBD5, EFR3A,
ZC3H12D, GPR35, ADAMTS12, WDR7, SPCS2P4, SLC7A7, TK2, SLC25A45, PRKCZ, ZACN, STAT4, LIPA, SCML1, FAM229A, SPATA18, GLI3, ITPRIPL2, NSMF, NBEA, DOCK3, ARHGAP24, MKNK2, DEPP1, CBX7, PCDHGC3,
MTX1LP, RNF152, SAMD8, STAT1, SPTLC3, RIMOC1, C5orf15, SESN1, BLTP3B, DPY19L2, SNX12, MAST4, LRP11, FNIP1, OSCAR, EHD2, XPR1, SCN2A, BMERB1, SOCS5, DCUN1D1, BTG2, NIN, EPHA5, LANCL1,
GPBP1L1, SNX33, KLHL29, CXCR5, SNX13, C6orf120, MAP4K5, ADH6, TEX101, CXCR4, FRS2, TMEM87B, LEMD3, H3C15, SLC35A5, RP11-47I22.4, DYRK1A, HOXA7, RAB11B, KLHL38, PURA, SMIM13, TBC1D8, PHLDA3, CFAP58,
SLC44A1, ABCA6, ELOVL6, DNAJC18, MAMDC2, FBXO33, DICER1, RP11-432B6.3, DNAI3, APOOL, TMEM26, KIRREL1, AK7, NUDT3, STARD13, ZNF229, BBS10, NRP1, TNRC6B, SIKE1, POLR2A, GLRB, TBC1D5, P2RX6, ZMAT3,
GJA1, RHOT1, SNX9, ACVR1, SLC9A1, AL589743.1, AP1S3, H3C14, INPP5A, GFM1, DNAJB14, HSPB8, RSBN1, ZFP91-CNTF, FAM171B, BMP8B, CAMK2D, PUM2, AMOTL1, ZPBP2, TLK1, DLG2, CREBL2, LOC102724560, SSPN

Study: GSE121584
